Trib3 C-Myc-Associated Lymphomagenesis Ube3B-Mediated GSE126258 1.1
Homo sapiens, Enrichr library RNAseq Automatic GEO Signatures Human

Study: GSE126258
Set type: genes differentially expressed between conditions of a GEO RNA-seq study

Up-regulated or higher (250):
AARSD1, ABCC2, ABCF2, AC006449.1, AC006449.2, AC131097.4, AC145212.2, ACAT2, ADAMTSL4, AGAP1, AGAP4, AHNAK, AHRR, AK4P1, AOC3, ARHGAP23, ARHGAP25, ASIP, ASPDH, ASS1P12, ATF5, B3GNT4, BCL2A1, BCL2L2-PABPN1, BHLHE40,
C20orf202, C5AR1, CALD1, CALML4, CALR, CARD6, CARNS1, CASP8, CCDC17, CCL18, CCL3, CCL3L1, CCL3L3, CCL4, CCL4L2, CCR7, CD180, CD40, CD52, CD83, CDK3, CEMIP2, CFAP45, CH507-9B2.4, CHRNA10,
CKAP4, CLCN2, CLEC17A, CLECL1, CNR2, COX7BP1, CRELD2, CRLF1, CRX, CTNND1, CX3CR1, DBNDD2, DCTD, DCTN5, DDIT3, DDN, DDX19A, DHRS9, DHX40P1, DLK2, DNAJB11, DNAJB13, DRC3, DUSP2, DUSP5,
EBI3, EFCAB5, EGR1, EGR2, EGR3, EIF5AL1, ERMN, FCER2, FCRL3, FCRL5, FFAR1, FHDC1, FMNL3, FOSB, FOSL2, FTSJ3, GABRR2, GAS7, GCNT7, GLIS2, GLYATL2, GPATCH4, GPR183, GRIN2C, HAL,
HARS1, HAS3, HERPUD1, HIVEP3, HLA-DMB, HLA-DPA1, HLA-DQA1, HNRNPA1L3, HSPA5, HSPA8, IBA57, IGKJ3, IGLVI-70, IL21R, IL2RB, IL4I1, INHBC, IRF9, KCNAB3, KIF28P, KLK1, KLK2, KSR1, LAMP3, LBHD1,
LCP2, LMO2, LTA, MACROD2, MANF, MAP2K6, METTL1, MPEG1, MT-CO2, MT-CO3, MT-CYB, MT-ND1, MT-ND4L, MTATP6P1, MTND4P12, MUSTN1, MYD88, MYEOV, MYH3, NAB2, NCOA5, NEDD9, NFKB1, NFKBIA, NFKBIE,
NMNAT1, NOLC1, NPIPB15, NPPA, NRCAM, NSG1, NSMCE3, NTN5, NUP98, NXF1, OLFML1, OVGP1, P2RX5-TAX1BP3, P2RY11, P2RY6, PDIA6, PEA15, PFDN5, PHACTR1, PHOSPHO1, PIEZO2, PLAAT2, PLCD4, PMM2, POU2AF3,
PPARG, PPIB, PPP1R15A, PRH1, PSME3, PTGS1, PTPN6, PTPN7, RAB3D, RAB6B, RALGAPA1P1, RASGRF1, REM2, RGS8, RNASE4, RNF39, RNF43, RP1-228P16.1, RP11-27I1.6, RP11-55J15.2, RP11-872D17.8, RP13-104F24.3, RRP36, SACK1A, SCD,
SCIMP, SEMA7A, SGK1, SGPP2, SLAMF1, SLAMF7, SLC23A3, SLC24A3, SLC25A13, SLC2A3, SLC39A14, SLC7A6, SMIM11B, SPMIP7, SRA1, SRC, SRGAP2D, ST6GAL1, STON1, SUOX, SYN2, SYS1, TAGLN, TASP1, TBC1D29P,
TCAP, TIMP4, TMEM88, TMPRSS6, TNFAIP3, TNK1, TP53INP2, TRMO, TUBA4B, TUBB1, UBAP1L, UEVLD, UPK3BL1, UTP14A, WARS1, WHR1, WNK4, XBP1, ZACN, ZBTB32, ZBTB40, ZBTB9, ZFP36L1, ZNF286B, ZPR1

Down-regulated or lower (250):
KIZ, CR2, AC006538.4, GATAD1, MID1, ITGA7, KPNA7, RPS21P4, HAUS4, ARL6IP6, ZNF185, HSPB6, RP11-599B13.6, NMNAT3, RALBP1, UBE2L5, KLHL36, MSH5, SH3BGR, TMEM8B, IFTAP, MYRFL, RP11-468E2.2, NEURL2, IL23A,
CTD-2318O12.1, NANOG, AC104057.1, CT476828.20, IGKV2D-23, PDK4, CD1A, RP5-1142J19.2, RP11-211G3.2, SLC12A5, RP11-562I5.2, PTPRK, STK32C, GSN, HSFX1, SMARCA2, H2BC20P, STPG3, DDX4, TTPA, CDRT15, STON2, PPP4R4, RP11-1023L17.2, POTEI,
CTB-133G6.1, ACSM3, TBX1, RP11-848P1.9, RP11-379K17.5, PROSER2, FRMD6, SMIM20, MAML3, MPP2, TXNIP, SLC7A5P1, AC254995.1, CMAHP, ZNF599, IGHV7-81, APELA, ERH, KCNMB4, PHF7, FRY, SELL, ANKRD13C-DT, RP11-1264N5.1, RMI2,
PRDM10, IGHD3-3, ACTG1P10, NMU, ZNF862, SEMA6C, DEPTOR, KASH5, RP11-599J14.2, TRPV3, XKR5, LONRF2, LDHAL6A, ABCA1, DST, JMJD7-PLA2G4B, GSTCD, SDHAF4, TAS2R4, PATJ, HMGN2P46, NOA1, SPECC1, RP11-188C12.2, ETHE1,
PCDHGA6, CHURC1-FNTB, CUX2, KIAA2012, HASPIN, TJP2, GNG7, HERC3, HSPG2, GPD2, PACSIN1, CAMTA1, ARL17A, AFF1, RP11-266L9.4, RP11-467L13.5, ATP6AP1L, HTR3B, TMEM139, OIP5, C19orf73, SPINK2, LAMA4, SORBS2, CAMK2B,
SATB1, SLC22A5, ZC3H6, YPEL1, RBSN, VLDLR, HCG27, RP11-561C5.4, UVSSA, RP11-573D15.1, COL9A3, ILDR2, ENO2, MED20, LYZ, ANKRD24, PDGFA, TMEM163, EVC, RP11-694I15.7, ARHGAP10, PFN1P6, NTAN1P2, ZNF717, TSTD3P,
KCNJ15, PRR25, GS1-124K5.12, KLHL32, SPIN4, RP11-958N24.2, IGHV3-72, RPL39L, TBX6, CARINH, ODAD4, LRRC1, SPACA3, MMP24, SETBP1, GRAMD1C, RP11-529K1.3, IGF1R, TMEM187, EME1, ACTG1P17, NUDT7, MTLN, RP11-382A20.3, NLRX1,
KEL, FES, C8G, VASH2, PLEKHH2, SNRPGP14, SLC4A10, LBX2, CDCA7L, MCM4, RAC3, KCNE1, KIAA1217, RP11-835E18.4, CDT1, ZDHHC14, RNF213, CLYBL, KANK2, RP11-468E2.1, CRMP1, AC243687.1, GP6, UNC5CL, PRL,
CTD-2561J22.3, XTBD1, SLC25A20, CHST15, PLCD1, ANKRD20A4P, GSDME, KLRC4, BRME1, ARHGAP8, APOBEC2, TCEAL4, LDHD, ACTL8, PLEKHM3, ZNF154, WDR76, LCN12, OTUD7A, RIMS2, PECAM1, TMEM40, AKIRIN2, GRK4, PRUNE2,
SEMA5B, GPR158, GRIK5, RP11-134G8.6, ATCAY, TTC16, SMAD6, VSIG10L, BEST2, SYS1-DBNDD2, FHOD3, SHROOM3, AC004057.1, TMEM213, CHN2, ROR1, TMEM169, MTCO1P12, SMIM11, GADD45A, CAPN5, CLDN20, TERT, PPDPF, ACMSD
